# GSE144274 Healthy-vs-(IPAH) Hs Muscle

Organism: Homo sapiens
Source: Enrichr library Diabetes Perturbations GEO 2022
Set type: genes differentially expressed in disease samples or models against controls
Resource: https://appyters.maayanlab.cloud/#/Gene_Expression_T2D_Signatures

Down-regulated or lower (232):
A2M, ACTG2, ADAMTS8, ADGRG6, ADH1B, ADRB2, ANLN, ANO4, APCDD1, APOBEC3B, ARHGAP11A, ASF1B, ASPM, ATAD5, AURKA, AURKB, BAALC, BIRC5, BLM, BRIP1, BUB1, BUB1B, CAPG, CAPN6, CCNA2,
CCNB1, CCNB2, CCNE2, CDC20, CDC25C, CDC45, CDCA3, CDCA5, CDCA7, CDCA8, CDK1, CDKN3, CENPA, CENPE, CENPF, CENPI, CENPK, CENPM, CEP55, CHL1, CHN1, CHRDL1, CHRM2, CIT, CKAP2L,
CLDN7, CLIC6, CLSPN, COL10A1, COL17A1, CSPG4, DDIAS, DEPDC1, DEPDC1B, DHRS9, DLGAP5, DMC1, DTL, E2F2, E2F8, ENPP1, ERCC6L, ESCO2, ESPL1, EXO1, FABP4, FAM111B, FAM162B, FAM169A, FANCA,
FBXO43, FMN1, FMO3, FOXM1, FOXQ1, GABRQ, GAL, GALNT6, GINS2, GRIN2A, GTSE1, HAS2, HJURP, HMMR, HOPX, HOXA6, HOXA7, HOXB5, HOXB8, HPGD, HSPA12B, IL17RE, INSC, IQGAP3, IRF4,
ITGA10, IVL, JCHAIN, KCNF1, KCNH5, KCNN2, KIF11, KIF14, KIF15, KIF18A, KIF18B, KIF20A, KIF20B, KIF23, KIF2C, KIF4A, KIFC1, KPRP, LCE2A, LMNB1, LPAR3, LZTS1, MAD2L1, MAF, MALL,
MAOB, MBOAT1, MCM10, MCM5, MKI67, MMP12, MMP3, MND1, MT1M, MTFR2, MYBL1, MYBL2, MYEOV, NCAPG, NCAPH, NDC80, NEIL3, NEK2, NEURL1B, NGEF, NKX6-1, NPTX1, NTNG1, NTSR1, NUF2,
NUSAP1, OGN, OIP5, OLFML1, ORC1, PAQR5, PBK, PDE5A, PEX5L, PKMYT1, PLA2G5, PLCXD3, PLK1, PLK4, PLXDC1, POLE2, POLQ, PRC1, PRG4, PRR11, PTGER2, RACGAP1, RAD51AP1, RAD54L, RAET1E,
RAI2, RASL12, RDM1, RFX8, RGCC, RRM2, RUMY2, RUMY3, RUMY4, RUNX3, S100A4, SACK1D, SAPCD2, SCN2B, SCN4B, SGO1, SGO2, SH3TC2, SHCBP1, SKA1, SKA3, SLC4A8, SNAP25, SOX6, SPAG5,
SPC24, SPC25, STMN1, STON2, SUSD4, SYTL5, TACC3, TBX4, TBX5, TCF19, TK1, TMEM37, TMSB15A, TNFRSF6B, TOP2A, TOX, TPX2, TRIM55, TRIP13, TROAP, TRPV2, TTK, UBE2C, UHRF1, WDR62,
WFDC1, WNT16, WNT5B, WNT7B, XKR5, ZNF367, ZWINT

Study: GSE144274
